Organism: Homo sapiens
Source: Harmonizome dataset Carcinogenome Chemical Perturbation Carcinogenicity Signatures
Set type: small molecule perturbation
Association: gene-small molecule perturbation associations by differential expression of gene following small molecule perturbation
Measurement: gene expression by L1000 assay

Increased expression (20):
ADGRE5, SQOR, LCN2, MLLT11, KCNK1, SMIM40, GSTZ1, PLSCR3, CHN1, MSRA, HLA-DRA, SATB1, NMU, CIAO3, INPP4B, KIF20A, DIPK1A, CLPX, GNAI1, SIRT3

Decreased expression (12):
HSD17B11 VAT1 CDKN1B TLR4 IARS2 MAPK13 STX4 FAIM LAP3 ZNF586 NUP85 CHMP4B

Gene list: CRCGN014_HEPG2_24H:D15
g-butyrolactone 39.2 um perturbation at 24 h in HEPG2 (Carcinogenome)
